Organism: Rattus norvegicus
Source: Enrichr library DrugMatrix
Set type: genes differentially expressed in rat or human cells and tissues after a compound
Resource: https://ntp.niehs.nih.gov/drugmatrix/

Up-regulated or higher (311):
Abcb11 Abcc2 Abcc6 Abhd14b Abhd2 Abtb1 Acaa1b Acaa2 Acads Adap2 Adra2b Aif1 Ak3 Akr1a1 Akr7a3 Alad Amacr Amigo3 Anapc11 Anapc2 Ang Aox1 Ap2m1 Apoa2 Apoa5
Apoe Arf5 Arl1 Asgr1 Asgr2 Atp5mc2 Atp6v0b Atp6v1f Azgp1 Bola1 Bri3 Bsg C18h18orf32 C1qa C1qb C1qc C3 C4bpa C5h1orf50 C9 Ca5a Cavin3 Ccs Cd74 Cdh1
Cdip1 Cdo1 Cldn3 Clk4 Clu Cnppd1 Cog2 Col18a1 Copa Copb2 Cops4 Cox19 Cp Cpn1 Cpt1a Creg1 Creld2 Csad Csnk1d Cstb Ctdsp1 Ctsl Cuta Cxcl12 Cxcl9
Cyb5a Cyp2a2 Cyp2c6 Cyp2e1 Cyp3a18 Cyp3a23-3a1 Cyp3a9 Cyp4f6 Cyp7a1 Cyp8b1 Dcxr Diaph1 Dnajb9 Dnpep Dus1l Eci3 Eef2 Eif2s1 Eif3g Eif4a1 Eif5 Emc3 Enpp2 Ephx1 Erlin1
Etf1 Exosc4 Exosc5 F5 Fahd2a Fam98a Fbxw5 Fcgrt Fcna Fkbp11 Fmo5 Ftcd Fth1 Fuca1 Furin Galnt2 Gc Gjb1 Glyatl2 Gnmt Gpat4 Gpnmb Grhpr Grpel1 Gsap
Gspt1 Gsta2 Gstm1 Gstp1 Gucy1b2 Guk1 Haao Hacl1 Herpud1 HIST1H4B Hmga2 Hpn Hsd17b2 Hsd17b6 HSD3B Hsd3b7 Hspa5 Hspa8 Iah1 Isca2 Itih3 Ivd Jade1 Jagn1 Kdelr1
Klf9 Klkb1 Lamp1 Lamtor2 Lcp1 Lgals3 Lsr Macrod1 Maml3 Manf Map2k5 Marchf6 Masp2 Mat1a Mat2b Mgat1 Mgat4b Mpst Mrpl14 Mrpl17 Mrpl9 Mrps12 Mrps18b Mrps23 Mtarc2
Naxe Ndufs7 Nedd8 Net1 Nit1 Nlgn2 Nme3 Nop53 Npc2 Nqo1 Nr0b2 Nr1h3 Nubp1 Nudt16l1 Orm1 Osgin1 Pacc1 Papss2 Pbld1 Pck1 Pdia3 Pgap2 Pigr Pitpnb Plac8
Plg Polr2i Pon1 Ppp1ca Prdx1 Proc Psma4 Psmb10 Psmb3 Psmb7 Psmc1 Psmc2 Psmc4 Psmd2 Psmd3 Psmd4 Psme1 Ptpn21 Pts Pttg1ip Puf60 Rbbp7 Rbp1 Rcl1 Retsat
Rexo2 RGD1561181 RGD1564906 RGD1565889 Rnaset2 Rnd2 Rpl10 Rpl10a Rpl12 Rpl29 Rpl32 Rpl39 Rpl6 Rps10 Rps11 Rps15 Rps17 Rps3a Rpsa RT1-Da S100a4 Sdc2 Sdf2l1 Sdf4 Sds
Selenbp1 Serpina10 Serpina11 Serpina3c Serpina3m Serpina3n Serpind1 Serping1 Sgta Slc22a1 Slc22a18 Slc22a7 Slc25a10 Slc25a30 Slc27a2 Slc38a3 Slc66a2 Slco2b1 Smad5 Sod1 Spp2 Srd5a1 Srrm2 Ssr2 Stac3
Stard10 Stbd1 Stmp1 Stt3b Stx5 Tars1 Tcp1 Tgm2 Thap3 Timm13 Tln1 Tmed9 Tmem205 Tmem214 Tmem223 Tmem256 Tmem50a Tpt1 Trappc6a Trim28 Tst Ttc1 Ttn Tyrobp Ugdh
Ugp2 UGT1A6 Ugt2b15 Urah Use1 Vtn Wbp1l Wbp2 Xylb Yipf1 Yipf5

Down-regulated or lower (289):
Aadac, Aadat, Acadm, Acadvl, Acly, Acox1, Acox2, Acss2, Adh1c, Adhfe1, Adi1, Ahcy, Akr1c14, Alas2, Alb, Aldh3a2, Aldh6a1, Amfr, Ankrd13c, Apcs, Apoa1, Apoc1, Araf, Arhgef19, Arl6ip5,
Atp5f1a, Atp5f1c, Atp5mc1, Atp5mc3, Atp5pb, Atp6ap2, Avpr1a, Banf1, Bckdhb, Bkgd, Bmal1, Btbd1, Bzw1, C4bpb, C5h1orf210, Calm2, Carhsp1, Cbs, Cd14, Cd1d1, Cdc50a, Cebpa, Cept1, Chpt1, Cib1,
Cideb, Cisd1, Clpx, Col4a1, Comt, Cops9, Cox5a, Cox7b, Cpb2, Cth, Ctsc, Ctsh, Cxxc5, Cycs, Cyp1a2, Cyp2c11, Cyp2c22, Cyp51, Dapk1, Ddc, Dgat2, Dhtkd1, Dio1, Dlat, Dmgdh,
Dpyd, Dstn, Dusp11, Dusp7, Dynlt3, Ebp, Echdc1, Echs1, Eef1b2, Egfr, Ehhadh, Ei24, Enpp3, Ephx2, Ergic1, Faap24, Fabp7, Fads1, Fads2, Fasn, Fetub, G0s2, G6pc1, Gamt, Gars1,
Gbe1, Gck, Gckr, Gclc, Gclm, Gda, Gfm1, Ghdc, Gk, Gldc, Gls2, Glul, Gnpnat1, Gsta3, Hadh, Hao2, Havcr1, Hibadh, Hmgcs1, Hp, Hprt1, Hrg, Hsd17b10, Hsd17b12, Hspe1,
Icam1, Id2, Immt, Inmt, Insig2, Itm2c, Kank1, Kcna2, Kctd6, Khk, Pnp, Kynu, Lcat, Ldha, Ldhal1, Lgalsl, Lipc, LOC120101643, LOC685548, Lypla1, Mal2, Man1a1, Maob, Mbl1, Mdh1,
Mdh2, Me1, Mgmt, Mgst1, Micos10, Mif, Mpc1, Mrfap1, Mrpl41, Mrpl53, Mrps5, Msmo1, Mtarc1, Mtch2, Mtor, Mtx2, Mvd, Ndfip1, Ndufb5, Ndufs2, Ndufv2, Nfe2l2, Nipsnap3a, Nit2, Nnt,
Nptxr, Nr1h4, Nrep, Nsdhl, Nudt4, Nudt7, Nupr1, Oas1k, Oplah, Otc, P4hb, Pabir1, Park7, Parp16, Pcbp1, Pdia5, Pecr, Pemt, Perp, Pex5, Pfkfb1, Pgam1, Pgk1, Pgrmc2, Pklr,
Pmvk, Pnrc1, Pon2, Popdc2, Ppa1, Ppcs, Ppif, Ppp1r3c, Prdx4, Prodh1, Prodh2, Prph, Pxmp2, Rab38, Ran, Rbis, Rdh7, Rfk, RGD1565157, Rida, Rnase4, Rnf8, Rpl23, Rps19, Rps20,
Rps8, Sc5d, Sccpdh, Scp2, Sdhb, Sdhd, Selenof, Selenop, Sephs2, Sert1, Shmt2, Skap2, Slc10a1, Slc37a4, Smim14, Sod2, Sparc, Spcs3, Sptbn1, Sqor, Stmn1, Sub1, Suclg1, Sult1a1, Sumo3,
Sypl1, Tbca, Tgoln2, Timm10b, Timm8a1, Tm4sf4, Tm9sf2, Tmcc2, Tmed2, Tmed7, Tmem14c, Tmem150a, Tmem176a, Tmem183a, Tmem254, Tmt1a, Tnfrsf9, Tram1, Trappc13, Tsc22d1, Tsku, Ttc13, Tubb4b, Txn1, Ube2b,
Ubl3, Upb1, Uqcrc2, Uqcrh, Vkorc1, Vps51, Wfdc2, Xpc, Ybx1, Ybx3, Zc3h15-ps3, Zfand6, Zfp36l1, Zfyve21

Gene list: Roxithromycin-312 mg/kg in CMC-Rat-Liver-3d
